Organism: Homo sapiens
Source: Harmonizome dataset LINCS L1000 CMAP Chemical Perturbation Consensus Signatures
Set type: small molecule perturbation
Association: gene-small molecule associations by differential expression of gene following small molecule perturbation
Measurement: gene expression by L1000 assay

Increased expression (235):
HES2, PCDHA2, CBX4, PCBP3, ZDHHC3, STMN2, PRMT2IP, PPARA, PNMA3, CDKN2D, MYT1L, LCP1, ZFP36, HAND1, POLR3B, SORL1, MAB21L2, BAHCC1, TNFSF9, NR1I2, MAML3, S100A14, LGALS4, SRY, GHSR,
CRYBG2, LILRA4, FAM30A, CDK5R2, ADAM30, MYH8, C1orf105, RASGRP2, SST, GAP43, LILRA3, SLC7A9, HSD17B6, TNNT2, SMG5, KCNAB2, LGR4, ACYP1, SERPINB2, POLR1F, SLC17A9, PPP6R1, ISG15, ACVR2A, SHISAL1,
ARMC6, INPP5A, IRF8, NPY, RPL39, GCM1, ZFAND5, TTR, DUSP26, ARHGEF18, CLCN1, CEBPA, ARHGEF1, DBP, NAP1L3, LMCD1, DNTT, TCEAL2, MROH7, MAP2, TUBA1C, ACTA1, NUDT15, TAC3, MAST3,
PPY, FABP2, LIPG, PWWP3A, NAA50, SLC9D1, INSRR, GFRA2, MSI1, MORC1, SLC18A1, CD99, ACTC1, PCDH8, ESM1, DNAJB4, DNAH17, COL5A1, SPIN1, PCDHA6, NMRK2, DSC2, ZC3H13, ZDHHC13, RPIA,
STK38L, PHF7, RNF11, BCL11B, NID1, SLC43A1, APOBEC2, PCDH1, CHD1, SMC4, TRIB3, MAP3K13, GMDS, CSGALNACT2, GATA6, CLTCL1, RBCK1, GRK2, LY6H, GRB2, SH3GL3, CDH13, NLRP3, DUSP2, NR0B2,
FUT7, SLC38A1, CFL1, CRNKL1, RAD17, PGF, RAB33B, PDS5B, NTRK1, FLRT2, PALLD, CUL2, INS, PPIP5K2, C2CD2L, PPP1CC, ATP5F1D, HNF4A, CALD1, TUBA1B, ADA, UIMC1, ANXA6, MAL, MYL7,
MACIR, PPP2R2B, RUNDC3A, DAPK3, MIA2, ADISSP, VIP, GFPT1, EEF2, SDHAF1, TXNL4B, TSLIG3A, FHL1, IL9, FAM182A, ATP1A3, NOTCH1, VPREB1, CNGA3, SLC3A2, CALY, IFI30, NOS1, MEG3, ANKRD27,
MMP1, C5AR1, SPINK2, TRMT44, HAS1, AAMP, RBFOX1, RIOK2, MTA1, AKAP17A, CHRNG, TOR1B, PNLIP, MYL2, MAPK6, ELAVL4, MYH3, CORT, OCRL, ADAMTS7, WDR62, PKIA, MYO9B, BORCS8, NCF1C,
COL4A2, SCAI, RPS10, MTUS2, ISOC2, LIN37, CDK9, CCNA1, RADX, WASL, A1CF, DIAPH1, HAND2, E2F8, MKKS, RMND5A, CHGA, EXOC6B, CAAP1, TNNI1, RAD21L1, JTB, ENC1, SRSF6, SLC35D1,
NAALAD2, APOBEC3A, CD200, MISP, ODC1, ASMT, SOX3, MZB1, CKM, JCAD

Decreased expression (315):
MTNR1A, PFKFB4, MSRA, PCDHB1, STRA6, ACSF2, PODNL1, NUP43, PIK3C2B, CRYBB3, GPR143, CYP2B6, WWP2, ADAT1, PLA2R1, GSTT2, FGF20, ORAI3, GPRC5B, GRIK4, ENOSF1, HFE, TAPBPL, TYRP1, CD63,
SCNN1B, TRIM44, KIAA0319L, PIR, EPS8L1, PLA2G4A, ANKRD40, LALBA, STX4, GPR171, RAMP3, KCNJ9, MBTD1, CSN2, GGT5, FN3KRP, FZD8, STAT5A, ARHGEF5, ATP12A, KRABD4, AGO1, FANCG, HLA-DRB6, SLC24A1,
RNASE1, SPIN2A, MRTFB, RAB36, CFH, CSN1S1, COQ7, DIPK2B, MITF, C5AR2, DNALI1, ST8SIA3, MID2, OR2W1, TAF6L, WSCD2, GFOD3P, MDK, PRAME, ERMAP, OR2F1, MBTPS2, PZP, KIR2DL4, MRE11,
DDX52, HHAT, HEXA-AS1, MON1B, PPM1H, TAOK1, EN2, BATF, FBXW12, ACO1, FBXW4P1, RPL19, FAM50B, DNMT1, GOLGA6A, ADGRL3, SF3A3, CROCCP3, UNKL, HARS2, TXNRD3, KRTAP4-7, GATAD1, CDCP1, PAAF1,
ERAP2, ACVR2B-AS1, DCHS2, NFIB, RNF125, RANBP17, POLR1E, PHC3, EXO5, HTR1B, FMO4, GJA4, VPS35L, MDM2, SNF8, KPNA6, DYNLRB1, ZNF76, CEP250, KIF3B, UBE2Z, PBX1, PHIP, JPT2, HGSNAT,
CNTLN, CHAD, LDOC1, VPS50, TRIM32, CASP6, HOXA5, PPIL2, MLPH, PSMD11, PDK3, MOCOS, IKZF2, CPM, NPY6RP, NFS1, RPL23AP32, IFNA7, LETM1, PYHIN1, NFYC, CEP112, ADCY6, PRR14L, CISD1,
KRTAP1-3, PLP2, CXCL14, ZNF160, GTF3C2, GIMAP5, PHYH, SMO, TOPBP1, STAMBP, PDGFC, FGF3, TTC19, GDNF, BTN3A3, FGFR1, GOLGA1, SERPINB6, THBS3, PCDHGB5, MFSD11, LRCH3, DNPH1, SPOP, C3orf36,
MYLIP, ERCC1, UBE2L3, ZNF721, WFDC2, DYM, PIK3IP1, TOMM34, TACR1, LPAR1, TYR, DRICH1, TCN2, ZNF587, PPCS, MEAF6, VPS53, NFE2L3, DDB2, CDIP1, HOXB7, KRT33B, ZDHHC4, PEF1, ZNF639,
CFAP45, ASB8, ICA1, GRM4, ANKMY1, NUP107, CADM3-AS1, C6orf47, PRSS16, EPB41L5, RPS6KA6, ADGRA3, ZNF652, CREBL2, MC3R, LINC00667, DCT, MPL, F3, CX3CL1, KLHL22, TCTN3, PDE3B, CSN3, PHACTR4,
CCDC25, ATPAF2, MAN2B2, INSL4, PRDM13, KIR3DL1, APEX2, NAE1, ETV1, NOTCH2NLA, PCDHA5, FCGBP, PTPN18, MCTP1, RXYLT1, FAM114A1, PPP1R9A, LIMS1, PLPP2, SUSD5, DCP1A, SOD3, PKDREJ, UCP2, NUDCD3,
BTG2-DT, BARX1, YIPF2, TBC1D5, DENND2D, YIF1B, LRP5L, ISLR, ZBTB20, LAMA1, STAU1, RCC1L, CTSC, NLRX1, CA8, ZCWPW1, FBXO22, COX15, CLIC2, TRIM38, SP140L, TNFSF10, PCNX2, PYGO1, RBMX,
GIMAP4, CD209, SLC34A2, NRN1, NPTX1, JADE1, PARP16, SYNPO, PPP1R8, KRTAP2-4, F2RL2, COMMD4, PIGG, CYP7B1, TP53TG1, TSKU, RIMS2, TMBIM4, PAFAH2, SDC4, VPS13C, PIGT, GGTLC1, OR2C1, KCTD14,
NR2F6, RTL8A, NUDT13, PDK2, TAS2R14, CD163, SEMA4C, ACSM3, TCIRG1, SLCO2B1, APOD, ELF5, SENP7, SCGB1A1, METTL9

Gene list: BRD-K47349976
